# Pka Pp2A Neuroendocrine Sclc GSE126353 1

Organism: Homo sapiens
Source: Enrichr library RNAseq Automatic GEO Signatures Human
Set type: genes differentially expressed between conditions of a GEO RNA-seq study

Up-regulated or higher (250):
AAMP, ABCB1, AC005363.9, AC008132.13, ACP6, ACTN2, ADAMTS17, ADAT2, AGAP5, AGAP6, AGRN, ALDH1A2, ALX4, ANKRD18A, ANTXR1, ARAP2, ARHGAP8, ARIH2, ARPC1A, ATXN1, B3GNT2, BMP6, BMP7, BMS1P7, BNIPL,
BOC, BRD2, CA8, CACNA1H, CACNA2D3, CAPS, CBS, CCNE1, CD72, CFAP184, CFAP210, CFAP221, CFAP298, CFAP74, CGN, CHD1L, COL4A5, COQ6, CPSF1P1, CR2, CRTC3, CRYGD, DDTL, DDX41, DERL3,
DGKQ, DHCR24, DIS3L, DNAJC2, DSC3, DTD2, DUS3L, DUSP9, EDC4, EEF1D, EIF3G, EIF5, EMX1, EN2, ESRP2, F12, F8A3, FABP5, FABP5P7, FAH, FAM20C, FAM221A, FBXL8, FCSK, FGFR3,
FHOD1, FKBP10, FREM2, GABRD, GADD45B, GCNT1, GCSH, GFRA1, GLI2, GOLGA6L10, GPC3, GPR155, GTF2H2, GTF2IP13, GTF2IP20, GYPC, H2AJ, HES1, HEXIM1, HOXB3, HOXB6, HOXD10, HOXD11, HOXD13, HPSE,
HS6ST3, HSF4, IFITM1, IFT56, INTS8, IQANK1, IRX3, ITGA2, ITGB5, KATNA1, KCNG1, KCTD12, KIF7, KIT, KLF10, KLF11, KLF2, KLF5, KLF9, KLHL36, LAMA3, LAMC1, LEF1, LHX1, LIN28B,
LMNTD2, LONRF2, LONRF3, LRIG3, LRP2, LRRC3, LSS, LYG1, LZTFL1, MARCHF3, MCM3AP, MCRIP2, MEGF6, METRN, METRNL, METTL17, METTL3, MIGA1, MNX1, MRPS9, MVD, MYO5C, NAGPA, NBPF10, NBPF14,
NBPF19, NIP7, NKD2, NKX2-5, NOD1, NOL8, NOP16, NOTCH2, NPM3, NRG4, NRXN3, OSBPL3, OSR2, PARP8, PDIA4, PHKG2, PI4KAP2, PILRB, PLEKHH1, PLIN4, PLOD3, PNP, PNRC1, POC1B, POU3F3,
PPARGC1B, PPP1R14C, PPRC1, PRKAA2, PRKCZ, PTBP1, QKI, RAB29, RHBDD3, RHPN1, RIPK4, RNF125, RP11-108K14.8, RP5-862P8.2, RPIA, SDF2L1, SERTAD1, SERTAD3, SETD4, SETDB2, SFT2D1, SH3RF3, SHANK3, SIPA1L2, SLC12A9,
SLC13A4, SLC16A10, SLC16A14, SLC1A1, SLC25A27, SLC46A3, SMIM10, SMPDL3B, SNAPC4, SNTB1, SOX2, SOX6, SPATA18, SPINT2, SPRN, SRSF5, SSPOP, STEAP3, SYPL1, TARBP1, TC2N, TENT5C, TEX15, TICAM1, TLN1,
TMC4, TMEM178B, TMEM87B, TMOD1, TNFAIP8, TNFRSF10B, TRABD, TRABD2B, TREX2, TRIM11, TUBGCP6, USP18, USP19, VILL, VWDE, WDR90, WNK4, XK, ZDHHC11B, ZIC3, ZNF185, ZNF276, ZNF354B, ZNF57, ZNF77

Down-regulated or lower (250):
ABCC5, AC026369.1, ACAA2, ADD2, AHI1, AKAP12, ALOX5, ALS2, ALS2CL, AMOTL2, ANKRD13A, ANXA2, APBB1IP, APOD, ARG2, ARHGEF28, ARL4C, ARL6IP1, ASB4, ASCL1, ATP11B, ATP1B1, B3GALT2, BCOR, BHLHE22,
C14orf39, C1orf21, C1orf226, CABP5, CABP7, CACNA1C, CACNG3, CAMSAP1, CASQ2, CATSPERT, CCDC13, CCL26, CCPG1, CD163L1, CDC42EP3, CDKN2B, CEP170, CHN2, CHST11, CLCN3, CLCN4, CLSTN3, CLU, CNGA3, CNTN4,
CNTNAP5, CPD, CPE, CPLX3, CRACD, CREBL2, CTTNBP2NL, CYGB, CYSLTR2, CYYR1, DBH, DLL3, DNAH3, DNAJB2, DOCK8, DRD2, DUSP4, EHD3, ELSPBP1, ERICH3, ERMN, EYA1, F2R, FAM131A, FAM168A,
FGF12, FLACC1, FNIP2, FRG2, FRMPD1, FRMPD3, FXYD3, GAB2, GAREM1, GDF10, GIP, GJD2, GK5, GNA14, GPR37, GPRIN1, GRAMD1B, GRID2, GRK5, HAS1, HECW2, HEG1, HEYL, HHATL, HMGB2,
HS6ST1, HSDL1, HUNK, IGFN1, IL10RA, INA, ING4, INPP5F, INSM1, KCNC2, KCNJ2, KCNK3, KCNS2, KCTD7, KIF13A, KIF26A, KIF2C, KIF5C, KLHL4, KLHL7, KPNA1, KRT7, LBH, LHX3, LMO4,
LONRF1, LRIT1, LRRC8B, LRRTM2, LTF, MAGEB18, MAP3K13, MAPK10, MARCHF1, MARCHF11, MAST2, MEF2D, MEGF9, MFSD6, MPP4, MSANTD3-TMEFF1, MTFR1, MTURN, MUC16, MXRA7, MYBPC1, NAALADL2, NAPB, NCAM1, NEFM,
NEUROD4, NHS, NSG1, OLFM3, PABPC1L2A, PCDHA11, PCNX1, PCSK1, PDE1C, PDE3A, PDE4B, PDE6H, PDE7A, PECAM1, PFN2, PGM2L1, PHF20, PHF21B, PITPNM1, PITPNM2, PKIA, PLCL2, PLPP4, PLPP7, PPEF1,
PPP1R27, PRKACA, PTCH1, PTPRG, PTPRN, RAB3A, RAB6A, RAMP1, RAP2A, RASL12, RBM24, RHOBTB1, RP11-271K11.1, RP11-411G7.2, RS1, RTN3, RTP3, SCAMP5, SCEL, SCG2, SDC4, SEC24D, SEZ6, SEZ6L2, SH2D2A,
SH3RF1, SHC3, SLA, SLC10A4, SLC35G2, SLC39A6, SLC6A21P, SORT1, SPARC, SPATA46, SPIRE1, SRXN1, SSX19P, ST6GALNAC5, STMN2, STXBP1, SUN3, SYNPR, TBC1D29P, TCEAL3, TEAD1, TEX2, TGFB3, TGFBR1, THRB,
THSD7B, TMEFF2, TMEM121B, TMEM151A, TMEM198, TMEM237, TMEM51, TMEM9, TMTC2, TNFAIP1, TRAK2, TRIML2, TRIO, TRPC5, TRPC5OS, TTC9, UBAP1L, UBE2F, UBTFL7, UGDH, UGP2, UMAD1, UNC5C, VTN, ZSCAN16

Study: GSE126353
